Silenced gene: RAB38
Species: Homo sapiens
Database: CM4AI KOLF21J CRISPRi Gene Perturbation Atlas, Harmonizome

Up-regulated genes (232):
ABCA6, ACADS, ACADSB, ACE2, ACRBP, ACTL8, ADAM7, AKR7A3, ALG10B, ALLC, ANXA1, AOC2, APOA1, ARGFX, ARL13A, ARMH2, ATG2A, ATOH1, ATP1A4, B3GNT8, BCAS1, BLOC1S3, BTG4, BTNL9, C10orf71,
C11orf86, C17orf107, C1QL2, C22orf31, C2CD4A, C2CD4D, CASQ1, CATSPERH, CCDC198, CCK, CCL25, CDH17, CDS2, CEMIP, CEP15, CIMIP2B, CLIP4, CMSS1, CNDP2, CRB1, CRYGB, CST3, CXCL11, CYB5D1, DACT2,
DAND5, DAW1, DDC, DLEC1, EBI3, EIF2S3B, ELAVL1, EPDR1, EPHX4, ERICH3, ERMN, FAM221B, FAM222B, FAM237B, FBP1, FBXO24, FFAR4, FGF10, FIBIN, FOXJ1, FSD1, GALNT9, GATA1, GBA3, GFRAL,
GIMAP4, GLYAT, GMCL2, GOLT1A, H3-7, HBA2, HIGD2A, HNRNPUL1, HSF4, HYPK, ICAM5, IL17A, IL2RA, IL5, INHBA, INSL6, IQCN, IRF5, IRF8, IRX1, IRX2, ISLR2, ITGA2B, KCNH7, KIF20A,
KLF1, LAMP5, LAPTM5, LCN15, LGI1, LHX2, LIPH, LOC101929614, LOC112694756, LOXHD1, LRRC14B, LRRIQ1, LY6G6D, MAGEB1, MAGEB17, MAGED4, MAMLD1, METTL21C, METTL24, MIOX, MMP3, MPP4, MRLN, MS4A4E, MUC1,
MUC20, MUCL1, MYBPC1, MYPN, NAGS, NECAP2, NEU4, NOX1, NPIPB7, NPM2, NUTM2G, OLAH, OR14A16, OR2A14, OSR1, OTULIN, OVCH1, OVOL1, P2RY2, PCDHA2, PDF, PDYN, PITX2, PLA1A, PLA2G5,
PLAG1, PLCH2, PLCL1, PLN, PMP2, PNMA8B, PNPLA1, POF1B, PRDM6, PRG2, PRKACB, PRKCH, PRPH2, PRRX1, PTGES2, RAMP3, RBM44, RDH16, RFC1, RGS21, RIPOR1, ROBO4, RRAD, SAA1, SDR16C5,
SECTM1, SELE, SERPINB2, SH3RF3, SLC12A5, SLC13A2, SLC22A31, SLC26A1, SLC7A13, SMIM47, SPATA31C2, SPATA31G1, SPHKAP, SPMIP11, SRP68, STING1, SYNPR, SYTL3, TACSTD2, TAS2R42, TBXA2R, TCN1, TDO2, TICAM1, TIPIN,
TLR6, TMEM100, TMEM132C, TMEM132E, TMEM190, TMEM45B, TMEM86B, TMIGD2, TMPRSS6, TOMT, TREML2, TRIM34, TRIM47, TRIM73, TSEN54, TSKS, TSPAN1, TSPAN19, TSPO2, TSPYL2, TTC16, TTC27, TUBA1A, TUBB8, TXLNB,
UCP1, VPS52, WNT11, ZBTB2, ZBTB42, ZNF326, ZNF484
